CRCGN012_HEPG2_24H:L20
Homo sapiens, Harmonizome dataset Carcinogenome Chemical Perturbation Carcinogenicity Signatures

urea 21.0 um perturbation at 24 h in HEPG2 (Carcinogenome)

Set type: small molecule perturbation
Association: gene-small molecule perturbation associations by differential expression of gene following small molecule perturbation
Measurement: gene expression by L1000 assay

Increased expression (25):
NUDT9 NR1H2 DYNLT3 SYNE2 AMDHD2 ADRB2 PPARG UBQLN2 RELB CXCL2 CBR3 MLLT11 P4HTM CHN1 PNKP STIMATE RRS1 CYCS H2BC12 NOL3 JADE2 TIAM1 NPDC1 ZFP36 CCNF

Decreased expression (18):
FBXL12, FGFR4, DNAJA3, SLC5A6, ADI1, TRIB3, SPAG4, TLCD3A, RRP12, ICAM3, RPS5, LOC124907782, MACF1, MAP4K4, DENND2B, STAT5A, GDF15, KLHL21
